triprolidine
Homo sapiens, DSigDB

Evidence: expression signature from Connectivity Map microarrays

Down in HL60 cells (2):
- ATM (ATM serine/threonine kinase)
- DCAF7 (DDB1 and CUL4 associated factor 7)

Up in HL60 cells (3):
APP, CTSZ, NPM3

Down in MCF7 cells (2):
- BAX (BCL2 associated X, apoptosis regulator)
- PIP5K1A (phosphatidylinositol-4-phosphate 5-kinase type 1 alpha)

Down in PC3 cells (1):
CYP1B1

Up in PC3 cells (22):
IFI6 CXCL8 WWC1 MX1 CCN2 SNAPC1 IFIT1 AMIGO2 TUFT1 GADD45B TGFB2 CXCL2 CXCL1 IL7R MAP3K14 IFITM1 GPRC5B AMOTL2 CCN1 SERPINE1 OAS3 CXCL6
